Gene set: Sparfloxacin-450 mg/kg in Corn Oil-Rat-Liver-0.25d
Species: Rattus norvegicus
Database: Enrichr library DrugMatrix
Set type: genes differentially expressed in rat or human cells and tissues after a compound
Resource: https://ntp.niehs.nih.gov/drugmatrix/

Up-regulated or higher (327):
Gda, Pabir1, Eif2s2, Tsku, Snw1, Aldh6a1, Cyp2c6, Eci3, Marchf6, Copb2, Fgb, Ccs, Tmem9b, Btf3, Lcat, Tars1, Sccpdh, Agt, Slc25a33, Aif1, Pbld1, Tp53i13, Trim28, Cpne3, Adh1c,
Lgals8, Sc5d, Polg2, Anpep, Stmp1, Gars1, Slc6a13, Rack1, Ppp2r1b, Fh, Rps15, Snx3, Herpud1, Apoa5, Hmgcr, Guk1, Mtarc2, Vps29, Stap2, Slc25a10, Acox1, Copz1, Dpp4, Il6r, Msrb1,
Rnf139, Mrps18b, Taldo1, Apoa2, C1qc, Hoga1, Bzw1, Ankrd46, Hrg, Selenop, Esd, Mrpl18, Dmgdh, Rps10, Timm13, Nudt4, Farsb, Atp6ap2, Adtrp, Rpl29, Tmem176a, Ivns1abp, Micos10, Pigu, Tns1,
Slc38a4, Retsat, Myh9, Nupr1, Rrbp1, Gc, Rpl10, Prdx1, Gclm, Abhd14b, Asns, Degs1, Pon1, Dsp, Ctdsp1, Ndufb7, Copz2, Cmpk1, Sqor, Nlgn2, Sdf2l1, Csad, Ibsp, Msmo1, Psma6,
Dnajb9, Aox1, Cldn3, Plpp3, Mtss1, Txndc12, Hadhb, Nsun2, Gch1, Thada, Mpp1, Cpn1, Inhbe, Emc3, Commd5, Cnn3, Apcs, Nit2, Hmgcs1, Uqcrh, Gabarap, Apoa1, Rpl10a, Ak3, Rarres2,
Rad23b, Urah, Arg1, C4bpb, Cyp17a1, Ephx2, Nr0b2, Popdc2, Prkd3, Cavin3, Mrps35, Plcg1, Fmo1, Mtch2, Selenbp1, Rdh16, Slc27a2, Higd2a, Araf, Slc25a20, C3, Fcna, Tmem205, Creg1, Serp1,
Cyb5a, Fetub, Psmd4, Fmo3, Slc22a1, Akap8l, Lars1, Serpina3c, Gne, Aldh3a2, Ostf1, Tram1, Vdac3, Rps19, C1s, Eif3a, Pck1, Furin, Pklr, Sult2a1, Pah, Psat1, Glyatl2, Rps3a, Stt3b,
Cpb2, Ca3, Mrfap1, Adamtsl4, Serping1, Serpind1, Itih3, Immt, Sdhb, Cyp7a1, Dgat2, Rpl12, Rps20, F5, Nedd4, Ephx1, Tmem126a, RGD1565889, Mgst1, Pgrmc1, Selenow, Mgat4b, Plbd2, Sar1b, As3mt,
Macrod1, Gamt, Rida, Slc38a3, Eif2s1, Hsd3b7, Tor1a, Prodh2, Plau, Ehhadh, Tacr1, Cxxc5, Atp5mc2, Eef1b2, Nr1i2, Mbl1, Il33, Hacl1, Nit1, Spp2, Ndufs7, Rpl23, Lrpprc, Acss2, Reep6,
Rpl39, Slc3a2, Kdelr1, Adh4, Cdo1, Smad5, Sod1, Sert1, Rpsa, Serpina7, Hpn, Hprt1, Cuta, Col18a1, Galnt2, Naa60, Fah, Ahcy, Ran, Bri3, Atp5mf, Pfdn1, C4bpa, Tm4sf4, Cox7b,
Npm1, Tcp1, Stard10, Etf1, Atp5f1d, Fkbp5, Bsg, Ndufb10, RGD1561181, Utp3, Fmo5, Slc10a1, Txndc15, Usp2, Polr2i, Jade1, Sparc, Atp5mc1, Cebpa, Eif4ebp1, Iah1, Xylb, Slc4a4, Hsd17b2, Vkorc1,
Fbp1, Plg, Tpt1, Ftcd, Dio1, Wbp2, Sephs2, Cideb, Slc2a2, Baat, Klf9, Proc, Ugt2b15, Slc37a4, Dazap1, Echs1, Apoc1, Yars1, A2m, G0s2, Pxmp4, Pfkfb1, Icam1, Tmem223, Imp3,
Itih4, Zfp354a, Rpl18, Hsbp1, Gstm1, Gsta3, Ugp2, Ca5a, Idi1, Gys2, Hspa8, Cyp1a2, Cd302, Pigr, Ufsp2, Mst1, Tmem14c, Ppm1a, Pole4, Rtl8a, Atp5mc3, Dus1l, Cpt2, Dpys, Ang, Cyp2e1,
Cnpy3

Down-regulated or lower (273):
Aadat, Abcb11, Abcb6, Abcc6, Abtb2, Acadl, Acadvl, Acat1, Acox2, Acp2, Acsl4, Adamts1, Adi1, Adora3, Adra1b, Adra2b, Agl, Agxt2, Akr1a1, Akr1c14, Akr1d1, Alb, Ammecr1l, Ankrd13c, Apoe,
Arf4, Arf5, Arhgef19, Asic3, Tat, Atp5f1a, Avpr1a, Banf1, Bckdhb, Bmal1, Bola1, C13h1orf115, C18h18orf32, Canx, Carhsp1, Cd14, Cdc42, Cdc50a, Cdh17, Cdipt, Cfi, Churc1, Cib2, Clpx, Cmbl,
Comt, Cp, Cpt1a, Crem, Crot, Csrp1, Cth, Cxcl12, Cycs, Cyp2a2, Cyp2c11, Cyp2c22, Cyp2f4, Cyp3a18, Dab2ip, Dapk1, Dcxr, Ddc, Decr1, Depp1, Dlc1, Dnajc15, Dnase1l3, Uox, Dnpep,
Dpyd, Dusp2, Dusp7, Ebpl, Echdc2, Eif5, Emc10, Enpep, Erp29, F10, Faap24, Fabp1, Fabp7, Fads1, Fahd2a, Fbxo9, Fbxw5, Fkbp11, Fth1, Fzd5, G6pc1, Gckr, Ghdc, Glod5, Glul,
Gnb1, Gnmt, Gsta2, Gstt3, Gucy1b2, Hadh, Havcr1, Helz2, Hhex, Hmga2, Hnrnpm, Hp, Hsd17b10, HSD3B, Hspa5, Hspe1, Id2, Ier2, Insig2, Ip6k1, Isca2, Ivd, Katnbl1, Kcna2, Pnp,
Kynu, Lage3, Lamp1, Lamp2, Ldhal1, Lhfpl3, Lhpp, Litaf, LOC100125365, LOC120101643, LOC302085, LOC685548, Lypla2, Mal2, Maob, Map2k5, Mat1a, Mdh2, Mif, Mmp2, Mrpl28, Mrpl52, Mrps33, Mrps5, Mrps7,
Mxd4, Myd88, Napa, Naxd, Ndufa10l1, Ndufa3, Ndufv2, Nedd8, Nfe2l2, Nfib, Nme2, Notch2, Nqo1, Nr1h3, Nr1h4, Nrep, Nudt7, Oas1k, Orm1, Osgin1, Park7, Pdia3, Pdia4, Pecr, Pemt,
Pgam1, Pgap6, Pgk1, Phb2, Phlda3, Pld2, Plekhb1, Pmvk, Pnrc1, Ppa1, Ppp1r3c, Prdx4, Prph, Psma5, Psmb10, Psmb3, Psmb7, Psmc1, Psmc2, Psmc4, Psmd2, Psme1, Pts, Pttg1ip, Pyroxd2,
Rab38, Rai14, Rbm8a, Rbp1, Rdh7, RGD1564906, RGD1565157, Rnase4, Rpl32, Rpl35a, Rpl6, Rps11, Rrp7a, S100a16, Sec63, Selenof, Septin9, Serpina10, Serpina3m, Serpina3n, Shmt2, Sigmar1, Slc16a1, Slc22a18, Slc22a7,
Slc25a25, Slc25a30, Slc7a9, Slco2b1, Slpi, Smim14, Sod2, Spcs3, Srd5a1, Srsf5, Ssr2, Ssr3, Stac3, Sult1a1, SULT1C1, Sult1e1, Swi5, Tagln2, Tbca, Tent2, Timm23, Tln2, Tmed10, Tmed2, Tmed9,
Tmem256, Tmem50a, Tprg1l, Tubb4b, Txn1, Ube2l6, Ubl3, Ugdh, UGT1A6, Uqcc2, Uqcrc2, Urod, Usp18, Vmp1, Vps51, Vtn, Wdr83os, Wfdc2, Xirp1, Yipf1, Yrdc, Zfp36l1, Znrf1
